SOX2 (DataSet_03_242)
Homo sapiens, KnockTF

Method: differential expression after knockdown or knockout of a transcription factor or cofactor; direction is not given

Most changed genes, in the source's order (500):
LGR5, MSGN1, DKK1, HAND1, APLNR, LEF1, CER1, MIXL1, SNAI2, PRTG, CDH11, RHOBTB3, WNT5A, SOX2, TNS4, ATP12A, BMP2, IL13RA2, CLEC6A, WLS, DPPA5, SLPI, IL13RA1, CLEC4D, FMOD,
ANKRD1, EDIL3, CA12, NPY1R, CYP24A1, APOA2, USP3, NTF3, TBX3, SLCO2A1, TBX22, FN1, WNT8A, TFAP2A, LIPG, UCA1, SKAP2, PRDM14, RASGRP3, ADAMTS9, CST1, USP44, NKD1, MSX2, HESX1,
HOXA1, CHD7, GATA3, PCLAF, VGLL1, EOMES, CAPN2, PLXNA2, SLCO1C1, HAS2, TGFB1, MED12, MMP2, SAMHD1, PIPOX, LHX1, RASGRP1, GPR160, LHFPL4, LYPD6B, RAB25, GPM6B, ID2, ITGA5, MYOCD,
CLC, SEMG1, MCOLN3, GYPB, TMOD1, RYR3, NR5A2, AMOT, COLEC12, KRT16P2, CD24, RGS4, MACROH2A1, CDCA7L, FOLR1, ZNF483, ACTC1, AASS, GXYLT2, STC2, TMT1A, TEAD1, PPFIBP1, EMP1, RSPO3,
BMPER, RNF125, PYGM, HMGA2, CXCL14, LIX1, SNAI1, NAV2, MBNL3, BTG2, GLI3, FSHR, MYL4, PSTPIP2, FAM124A, LIFR, FZD2, C1R, DEFB128, PMP22, HOXA9, GRIA1, MIR9-1HG, FGF4, IGFBP4,
HSD17B6, KRT19, ALPK2, EVX1, ZNF518B, KRT23, TCF7L1, HEG1, H19, LINC01559, LBH, HHLA1, DLX3, CAMK2N1, TMEM54, SLCO4C1, SHISA3, NRP2, GAD2, NTS, PLA2G7, PIM2, SLC25A16, VSNL1, SRPX2,
GAD1, HORMAD1, CNTFR, REEP6, WWC3, CRABP2, CDC42EP1, SLC7A11, FADS3, MIR31, PRKD1, STOM, SPOCK1, DOK6, TBC1D23, KLF4, FAM89A, PROK1, GRHL2, ANPEP, RNF217, FAM162B, SPATS2, BAMBI, ARG1,
ATP6V1C2, CNKSR3, EFNA1, FRAT2, GATA2, ARSL, NRP1, FGF16, SLC40A1, SLC23A2, HSPB8, PLEKHA2, SLC16A10, SERPINF1, VENTX, ADAM19, TOX3, ADGRG1, SP5, ZNF436, NOX4, ZYG11A, ENC1, ST8SIA3, ST6GALNAC5,
ACBD7, ITGAV, AHNAK, CAMKV, FLRT3, UTF1, CFAP95, CXCL16, GATA6, SOX15, HOXA2, TNFRSF9, CCDC92, BNIP3, FAT4, ABCA1, CYP26A1, GREB1L, PCBP4, TMEM154, HOXB6, AMIGO2, ATP6V0A4, ERP27, ACOXL,
HOXA5, PTPRZ1, RGS5, MYCT1, ZNF750, ANKRD6, SEPTIN6, EDNRB, PREX1, GOLGA6A, IL6ST, CDH2, ATP2B4, CHI3L1, GPRC5A, DNAI7, CADPS, FGFR3, MAP2, REP15, TLR4, PRKAR2B, RASGEF1B, TRIML2, SCGB3A2,
TBC1D9, CLDN4, GLIPR2, CA11, CCDC80, FGD4, JUP, ITGB8, S100A3, PDZD4, PLA2G2A, ID1, CDX2, FRRS1, CCL26, BMF, MKRN1, DSTNP2, ZSWIM3, CRIPTO, ASRGL1, AK4, BMP4, PRUNE2, ETV1,
SNORD64, TACR1, IQSEC2, CALB1, MIR492, TFCP2L1, SHC3, TNFSF15, TRHDE, KDM4C, ELMO1, RNF175, MYL7, PARM1, TIMP3, TBL2, DPYSL3, DDX43, ODC1, RARG, CNR2, HUS1, SLC46A3, CACNG4, PIK3AP1,
SP8, ELFN1, CXCL12, SNORD116-2, ANO5, RHOB, CNKSR2, SLC44A2, TUBE1, ZNF204P, PHC1, CD53, DUSP6, GPX2, STAB2, ZNF600, MT1M, NRIP1, GBA1, CTDSPL, GCNA, NEXN, P4HA1, CDH10, ZNF490,
SYTL5, ANKRD44, ENPEP, NFE2L3, TBL1X, TMEM266, ANP32A, NDRG2, LRRTM1, BTK, ARRDC3, PCSK1, FZD7, ZSWIM6, HDGF, ALDOC, VAMP1, IL1A, TGFBR3, MACROH2A2, MUC15, LRRN4, ARHGAP28, ID3, AFF2,
UNC119, LOC648987, HELLS, TERF1, FBP1, CACNA2D3, FRAS1, EPHA7, VSIG10, TIMP4, JAZF1, ITGA6, PLAGL1, FBN2, NID1, PAIP2B, GABRQ, DPF1, WDHD1, PAPSS2, MIR9-1, B4GALT1, ANTXR1, STYK1, MAMLD1,
FAM162A, MMP9, TBX20, CITED2, ZNF578, NEDD9, ETS2, ZSCAN2, FRMPD4, IGFBP5, AK5, TBX6, PRICKLE1, HVCN1, SPMIP4, DDIT4, SYT6, KCNH5, PITPNM2, SLC66A3, TRIM22, CNTN1, GLDC, TOX, TACSTD2,
MYO5C, MRAP2, AKAP1, BGN, SLC7A7, RNFT1, GLIPR1, NMNAT2, ASNS, TNS2, TRIM64B, NANOG, TIPARP, TNFSF8, ARL4C, SLC25A35, SLC4A8, VLDLR, DAZ4, NLRP7, DOCK9, LDB2, ETV5, HPGD, TRIM60,
SNORD116-12, DUSP1, SOX14, TSPAN7, HGSNAT, LRIG3, FZD4, ASH2L, CCNA1, SPSB1, BHLHE40, ADGRV1, GABRP, COL6A1, NTN4, ZNF318, GRIK2, DNAI3, C1orf198, SEMA6D, P2RX4, EGLN3, SLCO1B3, PLCE1, SGK1,
FKBP10, SUFU, S100A16, CYYR1, DYNC1I2, NAB2, KIF5A, DOK4, IER3, TFPI2, CD44, ZSCAN10, NECAB1, SLC16A2, FXYD6, ASXL1, SERTAD2, PTAR1, ASAP2, PLIN2, JAML, PCDH18, SNORD63, C1orf21, VASH2,
LRIG1, CD70, CPE, CLDN10, USP32, PAPPA, ST3GAL6, DPPA3, YAF2, STK17B, TNC, CA2, ZNF704, LRCH2, SERPINB9, BRWD3, SCUBE2, TSPAN13, TMPRSS11E, FOSL2, CNGA1, GRHL3, GDF3, C1QTNF9B, HOXC5
